Oxybenzone
Homo sapiens, Enrichr library LINCS L1000 Chem Pert Consensus Sigs

Set type: genes differentially expressed after treatment with a drug or compound
Resource: https://maayanlab.cloud/sigcom-lincs/#/Download

Up-regulated or higher (240):
NPR3, SCRG1, CXCL2, MMP8, IL6ST, IPO5, PTBP3, CCL20, CKS1B, CA2, VAMP7, MRPL15, SAMSN1, NUP37, CHEK2, TMEM267, TOP2A, MSMO1, CD40, RPA3, ZFAND1, MRPL22, GAS1, ID4, SPTSSA,
SUB1, BSG, HSD17B11, FCER1A, COPS4, GOT1, RAPGEF5, SKP1, GALNT12, UFL1, ARPC5, NHERF1, CXCL9, MMP12, HACD1, HINT1, PELO, KRT19, TFPI, IDE, S100A9, NDFIP1, RAB32, TMEM45A, NETO2,
TNFRSF11B, IFNGR1, TIMM9, CCNE2, BEX3, CA12, HILPDA, TMED10, PJA2, GALNT14, REEP1, NPY1R, SLC39A8, HBB, TIMP3, S100P, RASGRP1, ENPP4, ANGPT1, CCNA2, ASNSD1, CCDC85B, KDELR1, LPAR6, RBP4,
GATM, GOLT1B, NUSAP1, SMYD3, LTF, HK2, CD69, MRPL17, PRPF4, C1QBP, TCEAL9, DDX3Y, CD300A, TMEM158, CD200, AZGP1, PPP1R3C, POLE3, SELL, VCAN, BCL11B, FMO3, SIAH2, COBLL1, SLC38A2,
COXFA4L2, B3GNT2, EGLN3, CXCL3, PSMD10, NRGN, PLVAP, IDH3A, HS3ST1, PITX1, MAMLD1, PKM, GNA15, PRDX4, NAT1, RIDA, MAD2L1, PERP, CD99, SIDT1, ORC4, TGM2, RPL26L1, MFF, PPBP,
HLF, TMEM47, NMD3, SSBP2, CDC20, SLC16A1, CALR, CRYZ, NCK1, CDKN3, CSTA, SNRPD2, RNASE6, S100A8, GUCY1B1, CYB5A, RAP1GDS1, RAB20, SCNN1A, DEFB1, ME2, CEACAM8, CEACAM6, TF, AIF1,
BEX4, NQO2, SLC31A1, ADH1B, EIF1AY, DLGAP5, SCEL, TMPO, PSMA2, PRKAR2B, SPTAN1, MNDA, RNF14, HIGD1A, HBD, TNC, MED28, TEX30, GJA1, PLCB1, ABHD6, RAD23B, NOTCH1, CETN2, DHRS9,
PLAC8, CPVL, EAPP, MSRB1, CXCL8, HTRA1, COG7, AGT, YWHAH, ITGB3BP, BPI, FAM162A, TMEM38B, TMEM126B, COX7B, RPS4Y1, GLUD1, CITED2, HSD17B6, CHI3L1, CD52, AK4, IKZF1, PAM16, FCGR2B,
KDM5D, BCL2A1, RAB33A, EVI2A, TPM4, GLUD2, XYLT1, CNOT8, SERPINB2, STEAP1, TGFB1, RSL24D1, UAP1, DAZAP2, SLC25A46, MDFIC, BEX1, SLC30A5, SELENOT, RNF130, SYPL1, ANG, ATG5, TSPAN13, LYZ,
CORO1C, TREM2, RAB13, PCSK6, OXR1, GSTO1, CDK1, GSTA4, CTSD, CCNB1IP1, LST1, IGFBP4, PGAM1, ITGAE, NKX3-1

Down-regulated or lower (247):
ZNF638 SMAD3 MT1HL1 RUBCNL TOB2 SAMD4A SWAP70 SPG7 HOMER1 LEPROT FKBP11 LSS CRABP1 EEF1A2 SPRY4 PCNA NTRK2 ATP1A2 PTN SPOCK1 DLK1 QPRT NAV2 ANKRD10 P4HTM
CSGALNACT1 ESR1 REG1A CDH1 MYO6 GOLGA8A ERBB2 DAXX MT1E PLSCR3 DEGS1 NINL RAB40B PDGFRL PTPRE OAS3 MSLN NPIPA1 VNN1 MAST2 MTCL1 RABEP2 RGS5 OGN PDGFA
BASP1 FILIP1L TAP1 LUC7L3 DLC1 IER5 IRS2 ASAP2 FABP1 MDK OLFM4 SCGB2A2 LAMA5 TNK2 HOMER2 CDH17 FBN2 SFRP1 APOD MYLIP REV3L MT1H ALDH1A1 DDX5 CAPN2
RSRP1 ELOVL5 SYNM FOXJ3 FZD10 SCPEP1 OXA1L SIRT3 SIK1 DIO2 IFI6 HSPH1 LASP1 ARHGEF40 DEFA5 ANKRD11 PCDH9 ECI2 TXLNA COL9A2 ITGB1BP1 PMEPA1 TBX3 LRP4 PFKL
NDE1 HIP1R DNAJB2 GRIA1 ZNF160 MT1M PTCH1 ISG15 IL17RB ARID4B DCLK1 ZDHHC17 IST1 SLC75A1 SCRIB LAMA2 SPINK1 ZC3H11A RAB29 KMT5B LHFPL6 VIM GPRC5B APLP2 SEMA3C
TCF4 ATP9A PPP2R2B CTSL IKBKE CTBP2 CDK5RAP3 YTHDF1 OAT PI3 IRF7 COL9A3 IGF1 KLF6 MSRA GALC PRKAR1A GPD1L CUTA ALDOB PCMTD2 SCUBE2 GADD45B SPATA20 MT1X
DOCK9 PRSS21 ZNF423 SEMA5A HMGCS1 COLEC12 SLTM KCTD7 EDN3 ANXA5 ZNF512B MGLL ISLR CLIC3 DRAM1 DDX42 SEC14L1 PLEKHA5 KANK1 OXTR CLCN7 MATN2 MED1 UPF3A WEE1
PIM1 SPAG9 MTUS1 MGP GUSB MAFG MX1 PNISR SPARCL1 LTBP2 CCNL1 PSPC1 SOX17 HOXC6 SCG5 WIF1 PDGFRA SNCA MYH10 SRSF4 BRD2 MME KLC1 PDZD2 DYNC1LI2
NBPF10 VPS16 CDKN1A S100A11 FBXW12 SOBP PANK2 POLG2 FXR1 CXCL14 FADS3 SLIT2 MX2 PCSK5 SASH1 MSX1 FNDC3B PARP12 SPATA2L ARL4A SNTB2 MT1F NR3C1 GOLGA8H FAM50A
LONP2 NFIB MFAP2 EPCAM IGHMBP2 HAUS2 FGFR1 NOTCH2NLA TWIST1 ARFGAP1 LGALS1 TSC22D2 IRS1 SFRP4 LIMS1 ACSL5 TIMM17B ABCC5 GRIA2 TIMP1 COL14A1 DKK3
